Organism: Homo sapiens
Source: Harmonizome dataset Tahoe Therapeutics Tahoe 100M Perturbation Atlas
Set type: drug perturbation
Association: gene-drug perturbation associations by differential expression of gene following drug perturbation
Measurement: gene expression by RNA-seq

Increased expression (100):
PHF3, ZNF608, RAD21, QKI, ARHGAP21, PJA2, PPFIBP1, TOP2B, ALCAM, ZNF292, HOXA3, IL6ST, EPB41L2, NAMPT, UBQLN1, STT3B, MDM2, HSP90AB1, PRELID2, MIER1, SQSTM1, CAPZA2, FGFR2, NEK7, SCARB2,
TOP2A, DCBLD2, PELI1, IRF2BP2, SCLT1, TET2, SOD2, BRWD3, THOC2, IFRD1, KANTR, ERRFI1, CAMTA1, WAC, DDX3X, VEZT, SEPTIN7, CCNL1, GARS1, ANXA7, TTK, SKIC3, DNAJC1, KIF20B, ACAP2,
VAPA, ANAPC5, TCEA1, ANLN, NPM1, SLC25A5, MBOAT2, USP3, ERO1A, ANP32B, ARL8B, FNBP1L, UBR5, HMGB2, HNRNPA3, SLC19A1, NCKAP1, GPCPD1, SRP72, TRAM1, FIP1L1, OSBPL8, FAM13A, VPS26A, TBL1XR1,
ARFGEF1, SNX9, FXR1, FBXO28, FANCI, HERC1, MBNL2, HNRNPA2B1, WBP11, FRS2, ARHGEF12, SPTBN1, LAMP2, DNAJC3, SLC25A26, NUF2, PTK2, ATP11B, YWHAE, ROCK2, NAA16, CBX5, ATAD5, DIPK2A, ICE1

Decreased expression (100):
- VIM (vimentin)
- PRKG1 (protein kinase cGMP-dependent 1)
- CADM2 (cell adhesion molecule 2)
- GAPDH (glyceraldehyde-3-phosphate dehydrogenase)
- MEST (mesoderm specific transcript)
- HMGA2 (high mobility group AT-hook 2)
- IMMP2L (inner mitochondrial membrane peptidase subunit 2)
- B3GALT1 (beta-1,3-galactosyltransferase 1)
- TSHZ2 (teashirt zinc finger homeobox 2)
- MGP (matrix Gla protein)
- PEG10 (paternally expressed 10)
- ACTG1 (actin gamma 1)
- PTMA (prothymosin alpha)
- TEAD1 (TEA domain transcription factor 1)
- RPS6 (ribosomal protein S6)
- RPL34 (ribosomal protein L34)
- SCD (stearoyl-CoA desaturase)
- VEGFA (vascular endothelial growth factor A)
- RPS8 (ribosomal protein S8)
- RPS23 (ribosomal protein S23)
- MSRB3 (methionine sulfoxide reductase B3)
- TRIO (trio Rho guanine nucleotide exchange factor)
- SOX4 (SRY-box transcription factor 4)
- CANX (calnexin)
- TCF12 (transcription factor 12)
- RPL23 (ribosomal protein L23)
- RPS10 (ribosomal protein S10)
- RPLP2 (ribosomal protein lateral stalk subunit P2)
- FNDC3B (fibronectin type III domain containing 3B)
- LPP (LIM domain containing preferred translocation partner in lipoma)
- ZFAND3 (zinc finger AN1-type containing 3)
- RPL31 (ribosomal protein L31)
- RPS14 (ribosomal protein S14)
- HMGA1 (high mobility group AT-hook 1)
- RERE (arginine-glutamic acid dipeptide repeats)
- CUX1 (cut like homeobox 1)
- FGFR1 (fibroblast growth factor receptor 1)
- RPL37A (ribosomal protein L37a)
- RPL35A (ribosomal protein L35a)
- NBEA (neurobeachin)
- RPL19 (ribosomal protein L19)
- RPS11 (ribosomal protein S11)
- POTEF (POTE ankyrin domain family member F)
- AGAP1 (ArfGAP with GTPase domain, ankyrin repeat and PH domain 1)
- S100A9 (S100 calcium binding protein A9)
- KAZN (kazrin, periplakin interacting protein)
- RPS24 (ribosomal protein S24)
- RACK1 (receptor for activated C kinase 1)
- BRD4 (bromodomain containing 4)
- RPL5 (ribosomal protein L5)
- SLC38A2 (solute carrier family 38 member 2)
- ARIH1 (ariadne RBR E3 ubiquitin protein ligase 1)
- ARB2A (ARB2 cotranscriptional regulator A)
- MAP1B (microtubule associated protein 1B)
- MEIS2 (Meis homeobox 2)
- RPS19 (ribosomal protein S19)
- GMDS (GDP-mannose 4,6-dehydratase)
- RPS13 (ribosomal protein S13)
- EEF2 (eukaryotic translation elongation factor 2)
- RPS29 (ribosomal protein S29)
- EIF3A (eukaryotic translation initiation factor 3 subunit A)
- RPS3 (ribosomal protein S3)
- BMPR2 (bone morphogenetic protein receptor type 2)
- RPS25 (ribosomal protein S25)
- PABPC1 (poly(A) binding protein cytoplasmic 1)
- THSD4 (thrombospondin type 1 domain containing 4)
- PRRC2B (proline rich coiled-coil 2B)
- RBFOX2 (RNA binding fox-1 homolog 2)
- TPM4 (tropomyosin 4)
- ENO1 (enolase 1)
- MT2A (metallothionein 2A)
- IPO7 (importin 7)
- RSU1 (Ras suppressor protein 1)
- COL1A2 (collagen type I alpha 2 chain)
- RPL28 (ribosomal protein L28)
- MTHFD1L (methylenetetrahydrofolate dehydrogenase (NADP+ dependent) 1 like)
- TTC28 (tetratricopeptide repeat domain 28)
- ZMIZ1 (zinc finger MIZ-type containing 1)
- RABGAP1L (RAB GTPase activating protein 1 like)
- JMJD1C (jumonji domain containing 1C)
- MYOF (myoferlin)
- TMSB10 (thymosin beta 10)
- ANKRD11 (ankyrin repeat domain 11)
- ASAP1 (ArfGAP with SH3 domain, ankyrin repeat and PH domain 1)
- ZFHX3 (zinc finger homeobox 3)
- PARD3 (par-3 family cell polarity regulator)
- MYCBP2 (MYC binding protein 2)
- PKM (pyruvate kinase M1/2)
- SRSF11 (serine and arginine rich splicing factor 11)
- RPL17-C18orf32 (RPL17-C18orf32 readthrough)
- BCAS3 (BCAS3 microtubule associated cell migration factor)
- TPK1 (thiamin pyrophosphokinase 1)
- ARID4B (AT-rich interaction domain 4B)
- ZKSCAN1 (zinc finger with KRAB and SCAN domains 1)
- KPNB1 (karyopherin subunit beta 1)
- TBCA (tubulin folding cofactor A)
- RPL11 (ribosomal protein L11)
- MSI2 (musashi RNA binding protein 2)
- FBXL7 (F-box and leucine rich repeat protein 7)
- NIPBL (NIPBL cohesin loading factor)

Set: Benproperine (phosphate)_AN3 CA
Benproperine (phosphate) perturbation in AN3 CA cell line (Tahoe Therapeutics)
